Organism: Homo sapiens
Source: Harmonizome dataset Carcinogenome Chemical Perturbation Carcinogenicity Signatures
Set type: small molecule perturbation
Association: gene-small molecule perturbation associations by differential expression of gene following small molecule perturbation
Measurement: gene expression by L1000 assay

Increased expression (121):
INPP1, CDPF1, ABHD4, BLCAP, GPC1, TUBB6, MICALL1, ABCB6, LSR, DUSP14, DDB2, CNPY3, TXNRD1, RFNG, CCP110, KEAP1, ABCC5, PMAIP1, VAT1, UBQLN2, FOSL1, DNAJB2, SQSTM1, SKIC2, LCN2,
POLD4, ANO1, RPS6KA1, CIAO3, KLHL21, SQOR, ZFP36, CCDC92, CLPX, LYN, AMDHD2, TOMM34, CCNA1, MTHFD2, DDIT4, TIMP2, CBR3, IL4R, PSMB10, NPDC1, MLLT11, OSGIN1, STAT3, STX1A, IER3,
CYCS, ABL1, MAPKBP1, PNKP, DFFA, ATG2A, SPATA20, KIFBP, MAST2, CCDC86, DYNLT3, MAP7, TIGAR, ZNF646, NANOS3, HAND2, CEBPD, STIMATE, RTL10, TRIM62, EIF2B2, TARS1, CASC3, RALB, KHDC4,
LOC128125814, ASPHD1, TERF2IP, DRD4, ROBO4, OGDHL, ATF3, CYTH2, NT5C, MAPK12, MCOLN1, DUSP6, RIN1, MAP7D1, TP53I3, UNC13D, ASB8, MAPK13, SERPINE1, AMPD2, GADD45A, SHC1, AEN, SNAPC2, PRKCQ,
YARS1, MOK, DNTTIP2, GIPC1, UIMC1, CASP10, ATP6V1E1, PACSIN1, FBXO2, CALCOCO2, ZNF195, PLCH2, DSG2, RNASE12, RRS1, TCF15, XPC, IGFALS, RRAGC, PHLDA3, TREM2

Decreased expression (109):
PKIG, ST6GALNAC2, ISOC1, CDC20, PSRC1, PLEKHJ1, DERA, PCNA, PECR, POLR2I, HMGCR, TLR4, TCTN1, ITGAE, ADI1, HMGCS1, PLS1, ZMIZ1, MSRA, MNAT1, C2CD5, IARS2, VPS28, AURKB, DNAJA3,
FDFT1, KLHDC2, LSM6, SLC35A1, CASP3, PEG10, GTPBP8, CASP7, ZDHHC6, PGM1, MAP3K4, PCBD1, PLK1, HMGA2, MYLK, RSU1, SYNE2, SOAT2, ACAA1, B4GAT1, STX8, TMEM109, IDH1, CCNA2, LSM5,
ICAM3, CCNB2, POLE2, DDX3Y, SLC25A13, MELK, BABAM1, HS2ST1, BLMH, ATF6, ERBB2, CEBPA, SLC7A5, RNASE4, RFC2, LBR, PDZD2, RGS18, PXMP2, NT5DC2, IL33, ADTRP, EPB41L2, NR2F6, TP53BP2,
SUPV3L1, NLGN4Y, PDSS2, NDUFC1, KIF15, KDELR2, NDUFA3, SRI, HS3ST3A1, ADAMDEC1, FIRRM, FBXO5, GNAS, TIMM9, EDN1, RHOBTB1, DUT, NDUFB6, GINS1, DENND2D, TMEM254, NHLRC2, MSH6, COPB2, BUB1B,
ADAMTSL3, ZNF623, MYBL2, MYLK3, PARM1, SUSD5, CD36, EPB41L3, HADH

Set: CRCGN014_HEPG2_24H:L10
DMBA 39.6 um perturbation at 24 h in HEPG2 (Carcinogenome)
